# GSE93309_1_v_4_prmt1_mouse

Organism: Mus musculus (genes given as human orthologs)
Source: Harmonizome dataset RummaGEO Gene Perturbation Signatures
Set type: gene perturbation
Association: gene-gene perturbation associations by differential expression of genes across RNA-seq samples from NCBI GEO
Measurement: gene expression by RNA-seq

total control strain mix background osteosarcoma age post natal day 299 wild type cells vs total prmt1 ko strain mix background osteosarcoma age post natal day 299 / cells (RummaGEO, )

Increased expression (979):
TM9SF2, APLP2, ATG14, RPS27A, SUOX, ATP6V1G2, MAN2B1, ANAPC2, AP5Z1, CNIH2, GPR153, MICU2, RNH1, SH3BP2, FAM114A2, ADAMTSL5, CD38, WDR45, LAYN, VIPR2, PACSIN2, PRNP, SLC66A3, BTD, CLDN15,
KRT16, ATF7IP2, STX11, CLDN4, ATP6V0B, HEXB, GGACT, NPC2, HIPK2, SH2D3C, JMJD8, CGNL1, GDAP1, LRP5, GRN, VPS35L, GRTP1, LMTK3, SLPI, CCR7, CBR1, MC1R, AHNAK2, TMEM140, CENATAC,
ALDH3B1, HTATIP2, TMEM38A, GNPDA1, CTSA, ARTN, COL4A1, SLC6A19, YPEL5, GNG7, ARHGEF15, TOR3A, KLHDC1, HEXA, IL17RD, GOLM1, IL34, PRELP, UBE4A, CAMK1D, KMT5B, FBXL16, IGBP1, LITAF, CCL2,
AOX1, P2RX7, CLSTN1, PI4K2A, TMEM145, UBE2R2, GDAP1L1, TBCEL, CYB561D2, SLC11A1, SHFL, ENHO, SLC49A3, HID1, MKRN1, ACADL, SEZ6L2, STYK1, ZFYVE27, TTC21B, SRGAP3, SIPA1L1, SLC52A3, H2AC25, CMBL,
MANBA, CTSL, ATOSB, MGST3, LIPT2-AS1, CARHSP1, VSIG10, LGALS9, GPRIN1, FRMD8, FGFR1, PLA2G2E, STOM, SRXN1, DPP7, NIBAN1, LRRC51, GPSM3, NOL4L, PGF, ORMDL3, IQCN, MMP19, PARP9, TFRC,
CNGB1, HDAC11, RAB3B, HAGHL, JUN, RAP1GAP, SLC44A2, ARL8A, CNRIP1, SLC48A1, SOCS3, PRKCD, PIK3C3, MFSD6, DPM1, TMEM154, SCLY, ADM, CREB3L3, PSME1, MGLL, SUN1, ARAP3, CHD8, GLT8D2,
ACKR3, NHSL3, CTSH, RUNX1, TNNC1, MMP17, ABCB8, RORA, TMEM185B, CLEC2L, SLC43A3, CREBL2, CD68, CORO2A, SFXN3, SLC31A2, TUBB3, INSYN1, ICOSLG, EXTL3, UPK1A, KLF4, TMEM229B, ERN1, RGS3,
ACSL1, ANXA11, UCN, EGLN3, UBTD1, DMKN, CYB5A, PEAR1, MORN2, VWA1, XDH, THOC5, EMP3, SLC2A4, ATP1A3, NECTIN2, GLMP, NUB1, ABHD12, PHF1, CDS2, RIGI, PARP10, PHETA2, ASS1,
SFT2D2, DACT2, BBS4, FMOD, LCN2, NRBP2, SLC25A42, ACSS2, STARD3, FAAH, ATP6AP2, MEST, TAS1R1, SEMA3B, PSMB8, NLRC5, ITGB7, NRXN2, PYGO1, MAP3K5, TRAK1, GP5, DNER, BMP6, TMEM131L,
HBP1, CCL25, RHPN2, STAT1, SMAGP, ATF3, S100A16, CSDC2, PLIN3, CCDC159, VAMP5, LAPTM4A, CYTH4, DHRS9, JADE2, UAP1L1, RPAIN, ACSL6, CNPPD1, MVP, CD9, HCRTR1, UBAP1, IFNGR2, SUSD6,
SERINC3, DBN1, HRH1, MGST1, PTPN18, ACRBP, MYO6, PPT1, LGALS3BP, GRAMD2B, CNNM2, PRSS57, PLEKHB2, DDHD2, SERPINE2, BMP2K, CDKN1A, CXADR, CILP, NBR1, ECSCR, WIPI2, DMPK, ARRDC4, PAQR7,
BTC, SRGN, MGST2, SLC18A1, SQSTM1, SIK3, SLC39A6, CA7, GML, OMP, PARP3, MORN3, ARHGEF28, DNMT3L, TEX2, ERAP1, RAB3D, RPL12, C2orf81, TRIB3, PARP14, HSPA2, LIPA, VPS11, B3GAT3,
XRCC5, EEIG1, IP6K1, HEG1, P4HA2, GLCE, DIRAS1, ABTB1, SLC27A1, BDKRB1, BIK, PEAK1, HTRA1, FAM124A, AVIL, ITGB5, SYP, CDSN, CADM4, KRABD3, PLA2G7, SYNM, ZC3HAV1, VILL, SMIM14,
ITM2C, IGFBP4, DNAH17, MXRA7, YJEFN3, TXNDC16, GNS, SDHA, TNFAIP6, IGSF9B, ABCA4, CAPNS2, LUC7L, IZUMO4, CSF1, SERPINF1, CHKA, LPL, SLC16A9, PRRG2, SMTNL2, SPSB2, WIPI1, PRPH, DHRS1,
AP5B1, XAF1, ZBTB7C, RND2, INSL6, LXN, TP53I11, PIWIL4, MAP1LC3B, MYL6B, PARP6, MYL12B, TCP11L2, TSPAN17, ROM1, STAT3, KCNAB3, PRICKLE2, SPSB1, AGT, CTSZ, RTN4R, CD276, DDIT4, MOCOS,
SCAF8, GRINA, MAP1LC3A, CARMIL2, SUN2, PGAP3, ADRB3, TMEM151A, NAAA, CGN, CYS1, NID1, OGA, TOR4A, BCL2L11, RAB11FIP1, ENO3, IGSF3, ITGB4, DDIT3, TGIF1, TTLL1, FAM117A, OSGIN1, STING1,
PIM1, WNT7A, OR2H2, MORN4, SLC35G6, IL36G, PTTG1IP, ARHGEF2, RAB11FIP5, TUFT1, EEF1A2, MYORG, NPC1, MITF, B4GALT7, SARAF, CALCOCO1, ECE1, GRAMD1B, KIF13B, SLC38A7, PCYOX1, MRGPRE, IRAK3, YPEL1,
REEP1, SPTAN1, EPHX1, IP6K2, JAK1, SLC2A5, SPTLC2, RAB7B, ANGPTL4, ENO2, LRP10, SEMA6B, SLC41A3, PERM1, PIP4K2C, TMEM106A, SH2D7, PPP1R3B, FCGRT, IQGAP1, OSBPL2, ZFHX2, ARID5A, INPP5K, CEBPB,
RAB17, COTL1, HSD3B7, HPSE, CBX7, SLC8B1, TMBIM1, SESTD1, SRGAP1, MYL10, TMEM131, ABCC3, MEF2B, FUCA2, SLC6A9, NEO1, PBX4, TM2D2, PTGIR, EHHADH, NIPAL3, ARHGDIB, LLGL2, SIPA1L2, DZANK1,
DUSP10, STAR, PSAP, SYNE3, ATP2A3, HELZ2, ARHGEF5, TKT, HOGA1, CALU, INSYN2A, NARS1, S100A1, PRRT4, BBLN, TLCD2, LPAR2, AP1G2, LRIG1, HSPA9, TNFRSF10B, CLCN5, SLC37A3, SCARB2, B3GNT3,
WBP2, HDDC3, LAMB1, C22orf15, TAPBPL, HMCN2, ANKRD33B, TSPO, HPX, PROCR, PSEN2, VPS26A, NMI, RRBP1, MEP1A, CASKIN1, WDR19, ZNF703, TLR2, GSDMD, MGAT3, SLC2A6, NEDD4L, EXTL1, TAPBP,
IFI35, IL10RB, IL12RB2, LMBRD1, ALPL, P4HTM, MXRA8, CDA, RPL5, MADD, TSPAN31, EMP1, SULF1, SYT13, VPS26C, CNTNAP1, IMPACT, DENND2A, TMEM72, LYNX1, ZNRF1, ITM2B, FBLN7, CNDP2, L1CAM,
GPNMB, LRP2, MRTFA, FBLIM1, CCN3, RASGEF1A, ENTPD5, SCAMP2, GPR21, GCLC, GLB1L, JUND, CX3CL1, TNFSF13, FAM194C, TGM2, LGMN, PGPEP1, BHLHE40, NOTCH4, DAG1, TIGIT, GGTA1, TPP1, FGF11,
SEMA4G, GSTO1, DUSP1, AP3M2, MYOF, TEC, TTC17, CRIP2, DNASE2, LAMA5, CHST1, NOD1, ADGRF4, PDPN, PNKD, SBNO2, AFDN, GPRC5B, LCMT2, ATP6V1B2, DCTN4, ADAMTSL4, ARVCF, TRIM16, AEBP1,
CCDC9B, SYT12, ADAMTS7, CREG1, GPD2, ITGA3, SDSL, EPPK1, PIR, CASTOR2, RBM15, PRKCSH, GPR107, HIVEP2, SPG21, IDH3B, THEMIS2, TPCN1, KCND1, PSMB9, FMNL1, UNC93B1, RETREG2, ACY3, ADARB1,
ANKRD11, MIMS2, SMIM1, SLC25A45, ILDR2, CLCN7, LHFPL2, OS9, UGGT1, ITPK1, NT5C2, MTNR1B, CYB5R3, SLC66A1, SP100, PLAC1, TINAGL1, AKAP8L, ARRDC1, SLC35B3, UBL3, NNMT, RAPGEF2, RELB, KRT17,
FAM50A, MFSD1, PLEKHN1, CDH2, ANPEP, CD81, FTH1, ABCB9, IQSEC2, LYN, NPAS1, AQP1, IGF2BP2, DTX4, SLC17A5, C1QTNF5, PLA2G15, GALNT15, C20orf144, HSD11B1, CD4, ABHD4, CD82, TMC6, POLD4,
KRT14, ACVRL1, JAG2, MYO7A, BCKDHA, ZFYVE26, LAPTM4B, GNPTG, GBA1, SFXN4, RBM43, SH3TC2, SFTPB, ZBTB4, HR, CLTC, XKR6, TMED4, CHST15, ADM2, TNFRSF9, SGPL1, H1-2, SSTR2, LAMC1,
CAPG, NATD1, NUCB1, PON2, SERPINI1, PARM1, CEBPA, CTSB, DNAJC1, SLC35G1, SYT11, VANGL1, CHI3L1, EZH1, TNFAIP2, GDF15, SEMA6C, PSD, CIART, IGFBP6, RDH12, MMP11, DAGLB, PTGS1, DHRS7,
GLG1, BMP1, DNAAF9, METTL27, FAT2, FIGNL2, SUMF1, SDF2, NBL1, TMBIM4, RNF213, SSC4D, OR10A4, WFS1, GPR146, BDKRB2, EMC3, NPPB, STAU1, AIG1, CLIC1, PARP12, TRIM8, C19orf67, STT3A,
BST2, SLC20A1, LRP1, TNIP1, SURF1, GLA, ICAM5, SPTBN1, PARP4, PTPRF, DDX17, TAP2, STAM2, OGFR, CAMSAP3, RAB4A, POMGNT2, FLT1, OAF, INSR, AGTRAP, SOX9, DUSP22, CSTB, CBR3,
HFE, TWF2, TCN2, ALDH2, MIP, SPATA33, CDK2AP2, VGF, BTG1, C3AR1, IL24, LRP4, EPB41L4A, ITGB2, ESR1, RUNDC3A, CACNG7, TRIM29, CHKB, GAS7, RAPGEF3, PLPP3, SDCBP2, SIGIRR, AMPD3,
SEMA3G, CRYL1, UBALD2, ABTB2, DOCK9, MMP9, CELF5, FLT4, SH3TC1, PELI3, CD151, MSLN, PLEKHM3, PLD2, LAMP1, PARD6B, P2RX4, SLC16A10, SEL1L, B4GALT4, SYNE2, COMMD4, SLC8A2, STAT2, ABHD3,
ATP6AP1, CHAC1, POLN, MFSD11, TBC1D8, ESYT1, CD1D, NR2C1, PTGR1, SQOR, ATL3, ALDH3A1, GCNT2, CA6, YPEL4, CALR3, RHBDD1, UNC13A, MFAP5, SCPEP1, RECK, GPAT3, FTL, SNED1, PPEF1,
POR, PLA1A, RDM1, PCDH1, F11R, CCDC28A, CTNNB1, BHLHE41, EMP2, PPT2, RHOU, SYNGR1, ATP2C2, TSPAN15, STK10, NCSTN, OAZ3, CYP4V2, PLIN4, PDE8B, TBX21, MTSS1, GNG11, AMT, PACSIN1,
SMCO3, DUSP18, CYTH1, FBLN1, CTSD, CAMK2G, PTGER1, DISP2, TMBIM6, PPP1R3C, TXNIP, TMEM59, GSAP, SORD, PTX3, RENBP, CERS4, ENPP5, ACP2, PTPN6, RUFY1, EME2, DLK1, SLC22A23, DEDD2,
TSPAN3, ERMP1, IGF2R, ATP1B2, GNB5, PLA2R1, VPS45, ACO2, PDGFB, IFI30, NRP1, CASS4, IRF9, PLEKHG6, GM2A, PRR13, KIFBP, UBE2L6, TRIM56, EPS8, SSC5D, S100A3, MNT, EMC9, ANGPT2,
TANC1, BLVRB, GATA3, ZFHX3, ZFR2, SSH3, P2RX3, TNS2, PEF1, BGN, TAP1, TRIM21, GGH, LY6E, CAPN5, IL1RAP, ADAM8, ATRN, CYSTM1, USP2, FABP3, SORT1, PPP2R5A, LGALS3, LAMC3,
RTN3, FN1, ATP2B4, NUP210L, GADD45A, ZSCAN18, ECM1, ATF6, FLNB, DOP1B, SLC7A11, NEURL1, ADGRE5, TMEM81, GAA, PSME2, PBXIP1, ALDH1B1, MGAT4A, ISM2, SH2B1, SYN1, AHNAK, ABCC5, CISD3,
CHRNB1, ACOX1, ESD, AOPEP

Decreased expression (780):
AAAS, AARSD1, ABHD17C, ABITRAM, ABRACL, ACAP3, ACBD6, ACTA2, ACTG2, ADAM12, ADAM19, ADAMTS1, ADAT1, ADGRA3, ADO, ADPGK, AEN, AFMID, AKAP7, ALCAM, ALDH16A1, ALG14, ALG5, ALKBH3, AMACR,
ANAPC15, ANGEL2, ANGPTL2, ANKRD27, ANKRD46, ANP32E, AOC2, AOC3, AP2M1, AP4S1, APEX2, APLN, APRT, ARL15, ARL2BP, ARPC1A, ARPC5, ARSB, ATG16L2, ATP23, ATP5MC3, ATP7B, ATPSCKMT, ATXN7L3B, AVPR1A,
B4GALNT4, B4GALT2, BACH2, BAG2, BAMBI, BASP1, BCAS2, BCL2L2, BCL7C, BEND6, BEND7, BEX3, BICC1, BORCS5, BPNT1, BRCA2, BTBD2, BTF3, BZW2, C1orf116, C1orf53, C1QTNF3, C21orf91, C2CD2, C2CD5,
C2orf42, C2orf76, C4orf46, C4orf54, C8orf76, CA8, CACNA1C, CAVIN1, CAVIN2, CAVIN4, CBLB, CBR4, CBX5, CCDC167, CCDC62, CCDC80, CCN1, CCNA2, CD93, CDCA3, CDCA7L, CDH3, CDK10, CDK11B, CDK16,
CDK2AP1, CDK5RAP3, CDK6, CDR2, CEMIP2, CENPA, CENPM, CENPP, CENPT, CENPW, CENPX, CEP250, CEP57L1, CEP78, CERKL, CFL2, CHAF1B, CHCHD7, CHFR, CHLSN, CIAO2B, CIRBP, CITED2, CKS1B, CLEC12A,
CLK3, CMAS, CMC2, CMPK1, CNN1, COA3, COASY, COMMD2, COMMD3, COQ2, COX11, COX14, COX18, COX19, COX7C, CPED1, CRACD, CRELD2, CSAD, CTDSPL, CTHRC1, CTIF, CTXND1, CUL4A, CXCL12,
CYB5B, CYP2U1, DAP, DARS2, DCP1B, DCTD, DCTN6, DCUN1D5, DDAH1, DDX59, DENND4B, DEPDC1B, DERL2, DESI2, DET1, DEXI, DFFB, DHFR, DIMT1, DLC1, DLX5, DMAC1, DNAJB14, DNAJC11, DNAJC19,
DNAJC24, DPF1, DPH5, DPP8, DPY30, DRG1, DROSHA, DTD2, DTWD1, DTYMK, DUS2, DUSP19, DUT, DVL3, DYM, DYNLL1, DYNLT2, E2F3, E2F4, E2F8, EBNA1BP2, ECHDC3, ECI1, EDN1, EEF1AKMT1,
EEF1B2, EEF1D, EIF1B, EIF2B3, EIF2D, EIF4G3, ELAVL1, ELK3, EMC6, EN1, ENPP1, ENTPD6, ENY2, EPOP, ERCC4, ERH, ETV6, EVL, EXOSC7, EXOSC8, FAAP100, FAAP20, FABP5, FAM120C, FAM149B1,
FAM174A, FAM185A, FAM216A, FAM217B, FAM53B, FANCB, FANCL, FASLG, FAXC, FBXL17, FBXL6, FBXO9, FBXW5, FECH, FERMT2, FERRY3, FEZ2, FGD1, FHL1, FIG4, FKBP11, FKBP1A, FKBP4, FMN1, FOXG1,
FSAF1, FST, FTO, FUNDC2, FZD5, FZD6, GAB1, GABPB1, GADD45GIP1, GALNT11, GASK1B, GCSH, GDAP2, GEMIN2, GEMIN6, GEMIN8, GFPT1, GLB1, GLIS1, GLOD4, GLRX2, GLRX5, GMPR2, GNAT2, GNB1,
GNE, GNG10, GNPAT, GPAA1, GPN2, GPR149, GPR176, GPS2, GSTCD, GTF2F2, GTF2H5, GTF2I, GTF3A, GXYLT2, H2AZ1, HAS2, HAUS4, HDDC2, HDHD2, HDLBP, HEY2, HLCS, HMBS, HMGB2, HMGB3,
HMGN2, HNRNPA0, HNRNPD, HOXB2, HOXB3, HOXB7, HOXD8, HRAS, HROB, HS6ST1, HSPB6, HSPBAP1, HSPE1, HSPH1, IFRD2, IFT140, IFT43, IGFBP7, IL1R1, IL33R, ILK, INAFM2, INHA, INHBA, INPP4B,
INPP5A, IRAK1, IRX5, ISOC1, ITGB6, JOSD1, JPT2, KALRN, KCMF1, KCNIP3, KCNJ2, KCNK2, KCTD10, KCTD12, KCTD13, KCTD2, KEAP1, KHDRBS1, KIAA1191, KIAA1671, KICS2, KIF14, KIF24, KLHL22, KLHL42,
KRT7, L3HYPDH, L3MBTL3, LAMTOR3, LARGE1, LARP1B, LIPT2, LMF1, LNX2, LOXL1, LRP8, LRRC20, LRRC45, LRRC4C, LSM1, LSM11, LSM2, LSM3, LSM6, LSM7, LSM8, LURAP1L, LYAR, LYPLAL1, MAB21L1,
MAGOHB, MAN2C1, MANF, MAP2K2, MAP3K10, MAP4K4, MAPDA, MAPK11, MARCKSL1, MATCAP1, MB21D2, MBP, MCAT, MCM3AP, MCM9, MCPH1, MCTS1, MCTS2, MECR, MED14, MED30, MEOX2, METTL22, METTL8, METTL9,
MEX3A, MGMT, MIPEP, MIS18A, MLEC, MLH3, MLLT11, MLYCD, MMACHC, MMS22L, MND1, MOB3B, MORF4L2, MPG, MPHOSPH6, MPPE1, MPV17L, MRAS, MRE11, MRGBP, MRI1, MRPL15, MRPL16, MRPL18, MRPL48,
MRPL53, MRPL54, MRPL57, MRPS10, MRPS21, MRS2, MSH6, MSL3, MSRB3, MTA1, MTMR1, MTSS2, MTUS2, MYCBP, MYL4, MYL6, MYL9, NAA10, NAA38, NACA, NARS2, NAXD, NCK2, NDNF, NDUFAB1,
NDUFAF2, NEURL1B, NEURL2, NF2, NFIX, NFKBIZ, NIP7, NIPA1, NKAIN1, NMNAT3, NOTUM, NOVA1, NPHP4, NPRL3, NR2F2, NR2F6, NSFL1C, NTMT1, NTSR2, NUAK1, NUDCD2, NUDT19, NUDT21, NUDT6, NUDT8,
NUP35, NUP42, NXPE4, NXT1, OBSL1, ODF2, OGFOD1, OPA3, OPN3, ORAI3, ORC5, OSTN, OTULIN, PANK2, PARD6G, PARPBP, PARVA, PAXIP1, PBK, PBX3, PCBD2, PCBP1, PCDH18, PCED1A, PCLAF,
PCNX4, PCYT1A, PDGFC, PDK4, PDSS2, PDZD4, PERP, PEX12, PEX5L, PEX6, PFDN5, PFN2, PGAP2, PGLS, PHEX, PHF7, PIF1, PIGA, PIK3C2B, PITRM1, PKD2, PKDCC, PLAC8, PLEKHG2, PMM2,
POC1B, POFUT4, POLE4, POLG, POLR1D, POLR2F, POLR3K, POMGNT1, POP4, POP5, PPA2, PPIA, PPIC, PPID, PPIL1, PPIL3, PPP1R8, PRDM2, PRDX4, PRKACA, PRMT1, PRMT3, PRR5L, PRSS50, PSMG1,
PSMG3, PSMG4, PSTK, PTMA, PTS, PTTG1, PYCR2, RAB11FIP3, RAD1, RAD51, RAD51AP1, RAD51C, RAD51D, RAD54B, RAP2A, RBM4, RBM8A, RBMS2, RBMS3, RCBTB1, RDH10, REPS1, RFC4, RFC5, RFLNB,
RFTN2, RGS19, RGS4, RHNO1, RHOBTB1, RIPK2, RNASEH1, RNF7, RPIA, RPL22, RPL36AL, RPL38, RPP14, RPP40, RPS27L, RPS6KA2, RRP1B, RSRC1, RSU1, RTTN, RUFY3, RUNX2, S1PR1, SAC3D1, SAP30,
SATB2, SCFD2, SCX, SCYL3, SDHAF1, SEC16B, SEC61B, SEC61G, SELENOH, SEMA3A, SENP5, SEPHS1, SEPTIN11, SEPTIN5, SERBP1, SERP1, SERPINA10, SERPINB10, SERTAD4, SET, SF3B5, SGCD, SGK1, SH2D5, SH3KBP1,
SH3PXD2B, SHQ1, SIN3B, SINHCAF, SIRAL2, SKI, SKP2, SLC1A4, SLC25A32, SLC33A2, SLC39A11, SMC1A, SMCO4, SMIM11, SMIM5, SMS, SMYD2, SNRPA1, SNRPD2, SNRPE, SNRPG, SNTA1, SNU13, SNX12, SNX5,
SNX7, SOBP, SP8, SPART, SPC24, SPIDR, SRF, SRL, SRPK1, SRSF2, SRSF3, SRSF6, SRSF7, SRSF9, SS18L2, SSPN, SSR1, SSU72, ST7, STC2, STK39, STXBP4, SUCLG2, SUMO3, TARBP1,
TASP1, TBCCD1, TCF19, TCP1, TCP11L1, TDG, TELO2, TFDP1, TGFB2, TGFB3, TGIF2, THBS1, THSD7A, THTPA, TIMCC, TIMM8A, TIMMDC1, TLNRD1, TMCC2, TMEFF1, TMEFF2, TMEM186, TMEM219, TMEM242, TMEM260,
TMEM265, TMEM39A, TMEM41A, TMEM64, TMEM97, TMSB4X, TNFRSF11B, TNFSF18, TOMM5, TPGS1, TPM1, TPM4, TRAF5, TRAPPC9, TRIM45, TRMO, TRMT112, TRMT2A, TRMU, TRUB1, TSHZ2, TSNAX, TTC23, TTC28, TTLL10,
TUBE1, TUBG1, TUBGCP2, TXNDC11, TYMS, TYSND1, UBE2E3, UBE2I, UBE2M, UBFD1, UBR7, UCHL5, UCKL1, ULK2, UNC5C, UQCC5, URI1, USP46, VTI1A, VWA8, WASHC3, WDFY1, WDR13, WDR25, WDR82,
WDR90, WNT10B, WNT5A, WNT5B, WRAP53, WWOX, XXYLT1, YBX3, YDJC, ZBED4, ZBTB14, ZBTB5, ZCCHC17, ZDHHC4, ZDHHC6, ZHX3, ZIC1, ZIC4, ZMYND19, ZNF250, ZNF251, ZNF474, ZNF475, ZNF503, ZNF507,
ZNF532, ZNF689, ZNF821, ZNF827, ZXDC

Study: GSE93309
Link: https://rummageo.com/term-search?q=GSE93309
